Organism: Homo sapiens
Source: Enrichr library LINCS L1000 Chem Pert Consensus Sigs
Set type: genes differentially expressed after treatment with a drug or compound
Resource: https://maayanlab.cloud/sigcom-lincs/#/Download

Up-regulated or higher (241):
SLC35A2 NDEL1 UFM1 SSBP1 SNAP23 GOLT1B TMEM39A FKBP11 THBS2 HOPX ATM RNASE3 BCL2A1 R3HDM4 MAGED1 KRT10 SLC25A37 SERP1 RGS1 HAX1 AIM2 CALU MOCOS CBS SUCO
HAL N4BP2L2 RSL24D1 SERPINB1 STT3A GOLGA5 SSR4 HMG20B POU4F1 KRT1 GMFG CEACAM5 IGFBP3 SEC13 SEC61G CD3D BET1 ANAPC13 PI3 CD55 CXCL12 CXCL5 LYZ GOLGA8H TFF3
KDELR3 CA2 VEGFA PSAT1 CD53 COG5 FXYD5 ZIC1 F12 CLINT1 FAM114A1 TSPAN13 POU2AF1 ZNF721 GPM6B DDIT4 IFT20 PDIA4 STC2 NID2 SCD5 DNAJB9 TTC3 S100A9 CTH
LTF UFL1 SRGN YIF1A FPR1 SLC7A11 TM9SF2 TFF1 UAP1 LY75 DHDDS SLC17A5 ARG1 PLIN2 SRPRA MYDGF MAGT1 ADAM12 SEC63 ICAM2 ACAA1 MALT1 DDIT3 SRPRB S100P
CYP1A2 ZNF91 GSAP FCGR3B SERPINB4 IL2RG ARF4 ARMCX3 TGDS CYB561 TNFRSF11B PYCR1 NPRL2 DMAC2L SPCS3 MMP1 KRT20 EEF1AKMT3 ADGRG6 HBD COPB1 LEF1 XPOT RREB1 COL6A1
TMEM243 AKR1A1 PCK2 SELENOF MIA RCN1 ST3GAL6 WIPI1 CKAP4 AKTIP TMED2 TCN1 SLC39A14 CTSE IER3IP1 ICAM3 BTN3A1 COPA NAMPT SLC67A1 SEC23A DOK5 SEC24D MYL12A ARL1
CD164 HSPA13 JMJD6 TENT5C CYP27B1 HERPUD1 CDH2 CHI3L2 COPZ2 CHAC1 CCPG1 CXCL8 PIGP NUCB2 XBP1 IGFBP5 P4HB KLF2 SLC4A1 EIF2AK3 RWDD1 RCAN1 PTX3 SEC62 ARHGEF2
GOLPH3L TNFAIP6 CD200 BGN RPL36 HMGA2 EAPP STEAP1 DDX21 NDN SLC1A1 TCF7 CST7 SHMT2 CREB3L1 SEL1L PHGDH KDELR2 ARMCX6 SEC24A G0S2 ATP8B1 BHMT CSGALNACT1 PLAUR
ASS1 ZNF160 SSR1 S100A8 S100A12 ERAP1 MTHFD2 GOLGA3 SLC2A10 EIF5A NRN1 ELANE SELL NNMT PGM3 CIB1 GFPT1 TMEM45A HYOU1 GALNT1 COL1A2 MAGEH1 COPG1 CASP10 SLC7A1
ARMCX2 JTB SEC31A ALG5 MPC1 RIOK3 TBC1D4 S100A7 ASNS CCL20 UNC50 DIP2A MT1M CEMIP EIF4EBP1 ANXA10

Down-regulated or lower (244):
TPSAB1, TYMP, JUN, FXYD6, MAB21L1, CBX1, CLU, SQLE, CCN5, RAB11FIP1, ADRB2, RGS2, VWF, MID1, NSDHL, RPS6KA1, ADO, SIRPA, MITF, IFI27, TGM2, FST, OGN, G6PD, LGALS1,
NLGN4X, NR3C1, AHNAK2, FASN, CELSR1, TPSB2, RCOR1, CADM1, KLF4, KRT5, PTGER4, ENPP2, KRT7, NEFH, NR1H2, TMCC1, MEIS1, KANK2, MMP2, NUAK1, NASP, FDXR, COL7A1, ODC1, GRK5,
NCAPD2, AQP1, MN1, ID2, ACACA, MSMB, CKB, FGFR3, ARHGAP44, CSNK1A1, C7, CAMK1, SCGB1A1, KIF20A, SOBP, CAV1, CDS1, TNFRSF21, CD320, FADS3, PPL, TNNT1, SFRP1, CD1E, CARD10,
STIP1, LAPTM4B, STON1, PLA2G4A, FAM53C, TNFSF10, PALMD, TM4SF1, CES1, MAP7D1, ACTG2, APLP2, ALDH1A3, FOSB, EFEMP1, EPHB2, CYP4B1, RNASE1, LTBP2, MFAP4, INSIG1, PEG3, WASF1, CPB1, KRT8,
BTG2, GLUL, CHD8, AKAP12, CEP68, ORC1, GATA6, CD4, KRT23, CHGB, TBX3, TLR7, SMAD6, IGF2BP3, GREB1, KLK5, GGT1, ALDH1A1, CD9, SERPINF1, SYNM, DNM1L, NR2F1, CPE, IGFBP2,
MYH11, WWC1, MARCKSL1, SLCO3A1, HSPA8, IGFBP6, SIK1, COL4A6, FBLN1, SYBU, PTN, PGC, YWHAQ, CHRDL1, ID1, RGCC, PBX3, MX1, HMGCS1, KIAA0930, RIN2, SCD, NUP85, FILIP1L, PEG10,
DUSP1, PLXNB2, FGL2, TSC22D1, RERE, DCN, SERHL2, ZNF185, HSPA2, HSPB8, FOXM1, PUF60, SFRP4, ASRGL1, DPYSL2, COL4A5, INPP5A, DHCR24, KLK11, DBI, EXT1, FLNA, KRT18, KLK10, RBFOX2,
KAZN, SCGB1D2, IGSF3, PDE2A, GJA1, NXN, SESN1, SCGB2A2, PDZD2, ZBED2, GSTM3, CRABP2, LAP3, RPS6KA5, IFIT1, DDB2, LHFPL6, GPNMB, SCGB2A1, MTUS1, GEM, DNAJA1, MEIS2, ALDOC, ATF3,
PKM, ITPR1, CELSR2, ZNF532, BNIP3, MTERF3, RRAD, YBX3, OLFML2A, CUX2, IGF1, GPX3, TAGLN2, PACSIN2, PTHLH, SOX4, ATAD2, RC3H2, ARHGEF3, ACP5, TUBA1A, DKK3, PBX1, ANPEP, RIPK4,
BIK, UBR5, APOD, GABRE, KCNK3, LGALS3BP, TACSTD2, FOXF2, ETS2, SLC2A6, PEA15, PLXNA1, WT1, IGF1R, MAP7, AKR1C3, BASP1, OLFM1, OSR2

Gene list: Marinopyrrole-A
